CPC013 MCF7 24H-1391-0741-10.0
Homo sapiens, Enrichr library LINCS L1000 Chem Pert

Set type: genes differentially expressed after treatment with a drug or compound
Resource: https://clue.io/

Up-regulated or higher (68):
- ABCC6 (ATP binding cassette subfamily C member 6)
- ACTL7A (actin like 7A)
- ADCY2 (adenylate cyclase 2)
- ADH5 (alcohol dehydrogenase 5 (class III), chi polypeptide)
- ADRA1A (adrenoceptor alpha 1A)
- ALDOB (aldolase, fructose-bisphosphate B)
- AMDHD2 (amidohydrolase domain containing 2)
- AMZ2 (archaelysin family metallopeptidase 2)
- ANKRD12 (ankyrin repeat domain 12)
- APBB2 (amyloid beta precursor protein binding family B member 2)
- APEH (acylaminoacyl-peptide hydrolase)
- APOE (apolipoprotein E)
- ATP1A1 (ATPase Na+/K+ transporting subunit alpha 1)
- BAG4 (BAG cochaperone 4)
- BBX (BBX high mobility group box domain containing)
- BCR (BCR activator of RhoGEF and GTPase)
- BID (BH3 interacting domain death agonist)
- BLNK (B cell linker)
- BMP15 (bone morphogenetic protein 15)
- BNC2 (basonuclin zinc finger protein 2)
- BUB1 (BUB1 mitotic checkpoint serine/threonine kinase)
- CCNF (cyclin F)
- CD40 (CD40 molecule)
- CD47 (CD47 molecule)
- CD81 (CD81 molecule)
- CDH10 (cadherin 10)
- CGGBP1 (CGG triplet repeat binding protein 1)
- CLN3 (CLN3 lysosomal/endosomal transmembrane protein, battenin)
- CPNE6 (copine 6)
- CRYZ (crystallin zeta)
- CYP4F11 (cytochrome P450 family 4 subfamily F member 11)
- DDB2 (damage specific DNA binding protein 2)
- DKC1 (dyskerin pseudouridine synthase 1)
- DR1 (down-regulator of transcription 1)
- DRD1 (dopamine receptor D1)
- EDEM3 (ER degradation enhancing alpha-mannosidase like protein 3)
- EI24 (EI24 autophagy associated transmembrane protein)
- EP300 (EP300 lysine acetyltransferase)
- ERGIC3 (ERGIC and golgi 3)
- FDFT1 (farnesyl-diphosphate farnesyltransferase 1)
- FOXC2 (forkhead box C2)
- GNL3L (G protein nucleolar 3 like)
- GYS1 (glycogen synthase 1)
- IL16 (interleukin 16)
- KCND3 (potassium voltage-gated channel subfamily D member 3)
- LOC100170939
- LPGAT1 (lysophosphatidylglycerol acyltransferase 1)
- MBNL2 (muscleblind like splicing regulator 2)
- MELK (maternal embryonic leucine zipper kinase)
- METTL4 (methyltransferase 4, N6-adenosine)
- MISP (mitotic spindle positioning)
- NOC2L (NOC2 like nucleolar associated transcriptional repressor)
- NPRL2 (NPR2 like, GATOR1 complex subunit)
- PMM2 (phosphomannomutase 2)
- PNP (purine nucleoside phosphorylase)
- POU5F1P4 (POU class 5 homeobox 1 pseudogene 4)
- PROS1 (protein S)
- PTK2B (protein tyrosine kinase 2 beta)
- RAD50 (RAD50 double strand break repair protein)
- RPAP1 (RNA polymerase II associated protein 1)
- SH3BP5 (SH3 domain binding protein 5)
- SMC1A (structural maintenance of chromosomes 1A)
- SYNGR3 (synaptogyrin 3)
- TAF1A (TATA-box binding protein associated factor, RNA polymerase I subunit A)
- TMEM258 (transmembrane protein 258)
- UBQLN2 (ubiquilin 2)
- URI1 (URI1 prefoldin like chaperone)
- USP14 (ubiquitin specific peptidase 14)

Down-regulated or lower (74):
- ABCA5 (ATP binding cassette subfamily A member 5)
- ABCA6 (ATP binding cassette subfamily A member 6)
- ACTB (actin beta)
- ADAM5 (ADAM metallopeptidase domain 5 (pseudogene))
- ALOX12 (arachidonate 12-lipoxygenase, 12S type)
- ALOX12B (arachidonate 12-lipoxygenase, 12R type)
- AMD1 (adenosylmethionine decarboxylase 1)
- ANKHD1 (ankyrin repeat and KH domain containing 1)
- ANKLE2 (ankyrin repeat and LEM domain containing 2)
- ANKRD12 (ankyrin repeat domain 12)
- ANKRD27 (ankyrin repeat domain 27)
- ANXA3 (annexin A3)
- APPBP2 (amyloid beta precursor protein binding protein 2)
- ARHGDIB (Rho GDP dissociation inhibitor beta)
- ARL1 (ARF like GTPase 1)
- ATP1B1 (ATPase Na+/K+ transporting subunit beta 1)
- BCAR3 (BCAR3 adaptor protein, NSP family member)
- BCKDHB (branched chain keto acid dehydrogenase E1 subunit beta)
- BCL6 (BCL6 transcription repressor)
- CD86 (CD86 molecule)
- CDC16 (cell division cycle 16)
- CDC42EP3 (CDC42 effector protein 3)
- CDKL3 (cyclin dependent kinase like 3)
- CEND1 (cell cycle exit and neuronal differentiation 1)
- CES3 (carboxylesterase 3)
- CHRNA4 (cholinergic receptor nicotinic alpha 4 subunit)
- COL5A1 (collagen type V alpha 1 chain)
- CTAG2 (cancer/testis antigen 2)
- DHX9 (DExH-box helicase 9)
- DPF2 (double PHD fingers 2)
- DUSP3 (dual specificity phosphatase 3)
- ETAA1 (ETAA1 activator of ATR kinase)
- FCGR2C (Fc gamma receptor IIc (gene/pseudogene))
- FOLH1 (folate hydrolase 1)
- FUT2 (fucosyltransferase 2 (H blood group))
- FXYD3 (FXYD domain containing ion transport regulator 3)
- GABBR2 (gamma-aminobutyric acid type B receptor subunit 2)
- GABRG2 (gamma-aminobutyric acid type A receptor subunit gamma2)
- GAS7 (growth arrest specific 7)
- GFI1B (growth factor independent 1B transcriptional repressor)
- GPATCH3 (G-patch domain containing 3)
- GPLD1 (glycosylphosphatidylinositol specific phospholipase D1)
- GPM6A (glycoprotein M6A)
- GUCY1A2 (guanylate cyclase 1 soluble subunit alpha 2)
- H2BC5 (H2B clustered histone 5)
- HMOX1 (heme oxygenase 1)
- HUS1 (HUS1 checkpoint clamp component)
- IGFALS (insulin like growth factor binding protein acid labile subunit)
- INO80B (INO80 complex subunit B)
- IRF5 (interferon regulatory factor 5)
- ITIH3 (inter-alpha-trypsin inhibitor heavy chain 3)
- LAGE3 (L antigen family member 3)
- LPAL2 (lipoprotein(a) like 2 (pseudogene))
- LSR (lipolysis stimulated lipoprotein receptor)
- MVB12B (multivesicular body subunit 12B)
- MYL9 (myosin light chain 9)
- NENF (neudesin neurotrophic factor)
- OSBPL7 (oxysterol binding protein like 7)
- PAFAH1B3 (platelet activating factor acetylhydrolase 1b catalytic subunit 3)
- PDE4DIP (phosphodiesterase 4D interacting protein)
- PPIA (peptidylprolyl isomerase A)
- PPP1R14B (protein phosphatase 1 regulatory inhibitor subunit 14B)
- PSME2 (proteasome activator subunit 2)
- PTMA (prothymosin alpha)
- RETSAT (retinol saturase)
- SACK1E (scaffolding CK1 anchoring protein E)
- STAT5B (signal transducer and activator of transcription 5B)
- TACC2 (transforming acidic coiled-coil containing protein 2)
- TAOK2 (TAO kinase 2)
- TCF12 (transcription factor 12)
- TIMM17B (translocase of inner mitochondrial membrane 17B)
- TRAM2 (translocation associated membrane protein 2)
- WASF3 (WASP family member 3)
- YRDC (yrdC N6-threonylcarbamoyltransferase domain containing)
